Organism: Homo sapiens
Source: Harmonizome dataset Carcinogenome Chemical Perturbation Carcinogenicity Signatures
Set type: small molecule perturbation
Association: gene-small molecule perturbation associations by differential expression of gene following small molecule perturbation
Measurement: gene expression by L1000 assay

Increased expression (23):
MLLT11, RRS1, EPHB2, AMDHD2, INPP4B, P4HTM, CBR1, ABCC5, LCN2, DNMT3A, PPARG, CHN1, PACSIN3, TBP, C2CD2, LPAR2, SLC27A3, PTK2, NANOS2, MAPKAPK5, GRWD1, MYLK, ECHDC1

Decreased expression (19):
- PCNA (proliferating cell nuclear antigen)
- ZNF586 (zinc finger protein 586)
- TRIB3 (tribbles pseudokinase 3)
- DHRS7 (dehydrogenase/reductase 7)
- IARS2 (isoleucyl-tRNA synthetase 2, mitochondrial)
- CCNB1 (cyclin B1)
- OXA1L (OXA1L mitochondrial inner membrane insertase)
- MAP4K4 (mitogen-activated protein kinase kinase kinase kinase 4)
- EGF (epidermal growth factor)
- AZGP1 (alpha-2-glycoprotein 1, zinc-binding)
- SLC7A5 (solute carrier family 7 member 5)
- MTA1 (metastasis associated 1)
- ATP6V1D (ATPase H+ transporting V1 subunit D)
- HERPUD1 (homocysteine inducible ER protein with ubiquitin like domain 1)
- NPC1 (NPC intracellular cholesterol transporter 1)
- UGDH (UDP-glucose 6-dehydrogenase)
- TCERG1 (transcription elongation regulator 1)
- EFHD1 (EF-hand domain family member D1)
- SCRN3 (secernin 3)

Gene set: CRCGN013_HEPG2_24H:I03
aroclor 1260 9.6 um perturbation at 24 h in HEPG2 (Carcinogenome)
